Organism: Mus musculus
Source: Enrichr library HDSigDB Mouse 2021
Set type: gene signatures collected for Huntington's disease research
Resource: https://www.hdinhd.org/

Genes (53):
Epm2aip1 Rgcc Prpsap2 Orc4 Cbx2 Klf2 Layn Scfd2 Htt Rai1 Ciz1 Cul4b Pcdh7 Ddit4l Pgf Rnf215 Ehd3 Sema4b Tm9sf2 Galnt5 Pik3cd Xdh Efhd2 Slc27a3 Hsd11b1
Slc7a11 Prdx3 Txnrd1 Ptgfr Pdlim1 Pde7b Samtor Mat2a Sstr1 Gpsm1 Mab21l1 Phlda2 Camk2n1 Baalc Sst Dock10 Wdr55 Cpeb1 Mbd5 Tmem120a Ccdc90b Uap1l1 Fam174c Epdr1 Fah
Il17ra Pip4p2 Foxn2

Gene set: Genes Down-Regulated In HD Fibroblasts Treated With ZFP-33074 Vs Control GSE127820
Study: GSE127820
